Organism: Mus musculus
Source: Enrichr library RNAseq Automatic GEO Signatures Mouse
Set type: genes differentially expressed between conditions of a GEO RNA-seq study

Up-regulated or higher (250):
Zbtb7b, Saraf, Dapp1, Cbx4, Acap1, Rgs10, Capn3, Ppp1r9b, S1pr1, Hmg20a, Klf4, Tmie, St6gal1, Jakmip1, Cd22, Selenop, Rnf144a, Dusp1, 9930111J21Rik1, Madd, Phf21a, Cd9, Itpr3, Xdh, Cd37,
Chd3, Sesn1, Cnp, Als2cl, Rasgrp2, Adgre5, Itgb7, P2rx7, Ppp1r21, Sorl1, AI467606, Jun, Parp3, Dtx1, Pitpnc1, Dusp6, Dnm2, Sirt7, C2cd5, Slc43a2, Pan2, Myo1h, Itgae, Adcy7, Poli,
Bltp1, B4galnt1, Atp10d, Oas3, Taok2, Cacnb1, Slc25a45, Ifit1bl1, Plcg1, Xylt1, Sh3kbp1, Tspoap1, Add1, Sipa1, Cep97, Otulinl, Adrb2, Hsd11b1, Pstpip1, Klrg1, Myl12b, Rin3, Fgd3, Il6ra, AB124611,
Igflr1, H2-Ob, Sspo, Dzip1, Scml4, 1600014C10Rik, Gmfg, Nlrc3, Itm2b, Cdkn1b, Inpp1, Fos, Cyth1, Prex1, Frmd8, Trbv3, Skap1, Card6, Zscan2, Zbp1, Trbc2, Acss2, Gtpbp2, Acss1, Rasal1,
Sash3, Arrb2, Cybb, Prkcq, Lgals8, Limk2, Nemp2, Sp100, Mppe1, Zswim8, Zc3h7a, Nbr1, Gbp8, Laptm5, Rec8, Arhgef18, Il9r, Tmem71, Ar, Smurf2, Ifi203, Rgs14, Kifc2, Btg1, Gpsm3,
Arl4c, Bcl6, Pik3ip1, Pde4b, Podnl1, Plxnc1, Letm2, 4930523C07Rik, Rassf2, Arl5c, S100a4, Epsti1, Tnfaip3, Dgkz, Btg2, Atp8a1, Sidt1, Trbv12-2, Sipa1l1, Card11, Gripap1, Ikbke, Tulp2, Ptger1, Acp5,
Cyth4, Il7r, Atosa, Cxcr5, Man2b1, Ccpg1, Camk2b, Plgrkt, F2rl1, Pias3, Mgst2, Rhoh, Slc12a7, Stat2, Bcl9l, D2hgdh, Ndrg3, Clk1, Nsg2, Wbp1, Ppm1m, Parp4, Cd101, Arhgef1, Cd3d,
Gvin2, Grap2, Esyt2, Slc44a2, Osgin1, Zfp36l2, Tent5c, Snx14, Atf7ip, Cpt1a, Zfp36, Psme2b, Rexo5, Rinl, Pik3r5, Aak1, Sun2, Myo1f, Arhgap15, Ifi208, Vipr1, Hectd4, Ttc38, Ehd3, Rcsd1,
Txnip, Dlgap4, Abca7, Plekhg2, H2-Q4, Evi2b, Cd96, Usp18, Gramd1a, Fosb, Evl, Syne1, Phf1, Gvin1, Mib2, Prkd2, Itgb3, Sap25, Lrch4, Heca, Ly6e, Axin2, Add3, Mndal, Arhgap4, Pglyrp2,
Cdc42ep3, Prg4, Sorcs2, Trbv13-2, Klhl6, Kbtbd11, Txk, Tsc22d3, Ppp1r15a, Fyb1, Rfx1, Ulk2, Zfp467, Lats2, Entrep3, Rigi, Ptpn22, St8sia1, Glcci1, Nisch, Igfbp4, Rflnb, Utrn, Rasal3

Down-regulated or lower (250):
Aars1, Abce1, Abcf2, Acaca, Acot7, Adsl, Aebp2, Ahsa1, Akap1, Alcam, Amd1, Api5, Atic, Bcat1, Bcl2l1, Bzw2, C1qbp, Cad, Calr, Carm1, Ccr8, Cct2, Cct4, Cct5, Cct7,
Cct8, Cdca7, Cdk4, Cdv3, Champ1, Chchd4, Clns1a, Cnbp, Cndp2, Ccr4, Ctps1, Ctsz, Ddx1, Ddx21, Ddx27, Ddx39a, Dhcr24, Dis3, Dkc1, Drg2, Dusp4, Dusp5, E2f1, Ecd, Eef1g,
Eftud2, Ehd1, Eif2b5, Eif2s1, Eif3a, Eif3b, Eif3c, Eif3d, Eif3l, Eif4a-ps4, Eif4a1, Eif4a3, Eif4h, Eif5a, Eprs1, Erg28, Ezh2, Farsb, Fasn, Fdps, Fkbp4, Furin, G3bp1, Galk1, Gar1,
Gars1, Gart, Gemin5, Gnl3, Gorasp2, Gspt1, Gtf2f2, Gtpbp4, Gusb, Hmga1, Cpd, Hsd17b12, Hsp90ab1, Hspa4, Hspa9, Hspd1, Hspe1, Hsph1, Hyou1, Iars1, Ide, Il2ra, Impdh2, Ints4, Ipo5,
Irf4, Isg20l2, Kars1, Knop1, Lad1, Lap3, Larp1, Larp4, Lrrc59, Lyar, Mak16, Mars1, Mcm2, Mcm3, Mcm4, Mcm5, Mcm6, Mettl16, Mif, Mphosph10, Mrpl12, Mrto4, Mthfd1, Mthfd1l, Mtrex,
Myb, Mybbp1a, Myo10, Naa25, Nars1, Nhp2, Nme1, Nme2, Noc4l, Nol10, Nolc1, Nop16, Nop56, Nop58, Npm3, Nsun2, Nucleolin, Nudc, Nup43, Pa2g4, Pabpc4, Pcbp1, Pcyt1a, Pdia6, Pelp1,
Pfas, Phb2, Phgdh, Pitrm1, Plagl2, Plp2, Pno1, Pold2, Polr1a, Ppa1, Ppat, Ppid, Ppp2r1b, Prep, Prmt1, Prmt5, Prmt7, Psat1, Psma5, Psma6, Psma7, Psmc4, Psmd11, Psmd14, Psmd6,
Psmd7, Psme3, Lars1, Pwp1, Ran, Rars1, Rbmxl1, Rbpj, Rnps1, Rpf2, Rpl7l1, Rpn1, Rps2, Rragd, Rsl1d1, Rsl24d1, Ruvbl1, Ruvbl2, Selenoi, Septin11, Serbp1, Sf3a3, Sf3b3, Shmt1, Shmt2,
Sigmar1, Slc16a1, Slc38a1, Slc7a1, Slc7a5, Smarcc1, Snrpa, Snrpd1, Snrpd2, Snrpd3, Snu13, Socs2, Sqle, Srm, Srsf2, St6galnac4, Stip1, Tars1, Thap12, Thop1, Timm17a, Timm23, Timm8a1, Tmem109, Tomm40,
Tomm5, Tomm70a, Trap1, Tuba4a, Tubb5, Txnrd1, Uba1, Ubap2, Uck2, Umps, Urb2, Utp15, Utp4, Vcp, Wdr3, Wdr43, Wdr5, Wdr75, Xpo5, Xpot, Xrcc5, Yars1, Ybx3, Ywhag, Zmynd19

Gene list: Tnf Superfamily Member Costimulation GSE146135 1
Study: GSE146135
